PITX2 KO MOUSE GSE50399 CREEDSID GENE 3060
Mus musculus, Enrichr library TF Perturbations Followed by Expression

Study: GSE50399
Set type: genes differentially expressed after knockdown, knockout, mutation or overexpression of the named gene
Resource: http://www.ncbi.nlm.nih.gov/geo/

Up-regulated or higher (217):
Acadm, Acadvl, Aco2, Actc1, Aldoa, Ank1, Ankrd1, Ap4s1, Apoe, Arhgdia, Asb2, Atp5f1a, Atp5f1b, Atp5f1e, Atp5mc1, Atp5mc2, Atp5mc3, Atp5mf, Atp5pd, Atp5pf, Atp5po, Atp6v0c, Aurkaip1, Bag3, Bsg,
Capns1, Chchd2, Cisd1, Ckm, Coq2, Coq9, Cox4i1, Cox7a1, COX8BP, Coxfa4, Cpt1b, Crip1, Crip2, Csrp3, Cst3, Ctsd, Decr1, Des, Dmpk, Drap1, Dynlrb1, Ech1, Echs1, Eci1, Eef1a1,
Eef1a2, Eef2, Ehd4, Eif1, Eif3k, Eif4a2, Eno3, Etfa, Etfb, Fabp3, Fam174b, Fau, Fhl2, Flot1, Fth1, Fxyd1, Gabarap, Gapdh, Got1, Got2, Gpx3, Gpx4, H19, Hadha, Herpud1,
Higd2a, Hsp90ab1, Hspb1, Hspb6, Hspb7, Idh2, Idh3g, Ifitm3, Immp1l, Iscu, Itgb1bp2, Bri3, Kdg4, Laptm4a, Ldha, Ldhb, Lmod2, Lpl, Ltbp4, Macrod1, Map7d1, Mapkapk2, Mcrip2, Mgp, Mpc1,
Psap, Mybpc3, Myh6, Myh7, Myl1, Myl2, Myl3, Myl4, Myl7, Myom1, Naca, Ndrg2, Ndufa11, Ndufa13, Ndufa3, Ndufa5, Ndufa6, Ndufa7, Ndufb2, Ndufb9, Ndufs1, Ndufs2, Ndufs3, Ndufs5, Nnt,
Nppa, Nsfl1c, Nudt3, Obscn, Ogdh, Pabpc4, Pdcd5, Pdha1, Pdk2, Pfkm, Pgam2, Phpt1, Phyh, Pink1, Pkm, Polr2k, Polr2m, Popdc2, Ppia, Ppif, Prdx3, Prdx5, Psma2, Psmc4, Ptgds,
Pttg1, Tns1, Pygm, Rabac1, Rack1, Rhob, Rpl10, Rpl18a, Rpl19, Rpl21, Rpl22l1, Rpl23, Rpl23a, Rpl27a, Rpl28, Rpl3, Rpl32, Rpl36, Rpl36al, Rpl36a, Rpl37a, Rpl38, Rpl3l, Rpl4, Rpl41, Rpl7a,
Rpl8, Rplp0, Rplp1, Rplp2, Rps10, Rps15, Rps15a, Rps17, Rps19, Rps2, Rps24, Rps27a, Rps29, Rps4x, Rps5, Rps7, S100a1, Sdhb, Sdhc, Selenbp1, Slc25a11, Slc2a4, Sln, Smdt1, Sqstm1,
Stard10, Suclg1, Tcap, Tecr, Tle5, Tnni3, Trim54, Unc45b, Uqcr10, Uqcr11, Uqcrb, Uqcrc1, Uqcrh, Vcp, Vdac2, Vegfb

Down-regulated or lower (313):
Acat1, Ackr3, Acta1, Acyp2, Adam9, Adh5, Aggf1, Aifm1, Akr1a1, Aldh6a1, Anapc13, Aplnr, Apobec2, Aqp1, Art3, Asb15, Atp5f1c, Atp5mk, Atp6ap2, Atp6v1d, Bnip3, Bola3, Bpifa1, Btbd1, Bud31,
Calr, Cav1, Cav2, Cavin2, Ccn2, Ccng1, Cct2, Cct4, Cct5, Cct6a, Cd81, Cdk2ap1, Cep20, Cfh, Cfl1, Cggbp1, Chmp4b, Chordc1, Ciao2a, Ckmt2, Clic4, Clu, Cnep1r1, Coa5, Col1a2,
Col3a1, Col4a1, Cox17, Cox20, Cox5a, Cox6a1, Cox7a2l, Csnk1a1, Cstf2t, Ctbp1, Scp2, Ctnna1, Ctnnb1, Cyb5a, Cyc1, Ddx17, Ddx5, Dek, Dlat, Dnaja2, Dnajb9, Dpt, Dpysl2, Dsp, Dstn,
Dynlt3, Efhd2, Egr1, Eif3e, Eif3f, Eif4a1, Eif5a, Emc2, Emc3, Epas1, Ero1a, Etfrf1, F2r, Fam120a, Fam174a, Fdx1, Fgf1, Fhl1, Fhod3, Fkbp1a, Fkbp3, Fkbp9, Flnb, Fndc3b, Fnta,
Fstl1, Fundc2, Gcsh, Ghr, Gja1, Glrx5, Cycs, Gmnn, Gng10, Gng5, Gpam, Grn, Grsf1, Gsto1, H2bc4, Hacd1, Hadh, Hagh, Hcfc1r1, Hint1, Hk2, Hmgn1, Hnrnpa0, Hnrnpa2b1, Hnrnpa3,
Hnrnpk, Hrc, Hsd17b4, Hsdl2, Hspa5, Idh1, Idh3b, Irs1, Itga6, Itpripl2, Ivd, Ivns1abp, Jup, Klhdc2, Lamp2, Lamtor1, Lamtor3, Lamtor5, Laptm4b, Larp4b, Lgalsl, Lmod3, Lum, Map1lc3b, Marchf6,
Matr3, Mbnl1, Mcl1, Mcur1, Mdh1, Mdh2, Mettl9, Mff, Mgst1, Mitf, Mknk2, Mlf1, Morf4l1, Morf4l2, Mpc2, Pfn2, Mrfap1, Mrpl39, Mrpl51, Msl3, Myl12a, Myom2, Nae1, Ndfip1, Ndrg4,
Ndufa1, Ndufa12, Ndufaf4, Ndufb10, Ndufb11, Ndufb5, Ndufb6, Ndufb8, Ndufc2, Ndufv2, Nexn, Nme2, Npm1, Nrep, Oaz1, Ogn, Osbpl8, Oxct1, Pacsin2, Pah, Paip2, Pam16, Pdhb, Perp, Pgk1,
Pip4p2, Pkia, Pkp2, Ppib, Ppm1b, Ppp1cb, Ppp1cc, Ppp1r14c, Ppp1r3c, Ppp2ca, Pptc7, Prdx1, Prkaca, Prnp, Prpf19, Prune2, Psma5, Psma6, Psmb4, Psmd14, Psmd6, Ptgr3, Ptp4a2, Ptpn3, Pttg1ip,
Qdpr, Qrsl1, Rab6a, Rab7, Ran, Rap1a, Rap1gap2, Rapgef2, Rbbp7, Rbm20, Rcan2, Retreg1, Rheb, Rhoq, Rnf128, Romo1, Rp9, Rpl13, Rpl14, Rpl35, Rpl35a, Rps11, Rps13, Rps20, Rps21,
Rps28, Rps8, Ryr2, Sacm1l, Scgb1a1, Scgb3a2, Selenop, Sem1, Septin7, Slc16a1, Slc25a20, Slc25a3, Slc25a46, Slc25a5, Slc30a9, Slc38a2, Smad4, Smim15, Snx17, Sod2, Srl, Srp14, Srp19, Sucla2, Sulf2,
Sumo1, Svil, Synj2bp, Synpo2l, Tbca, Tgm2, Thoc7, Timm23, Tjp1, Tma7, Tmed9, Tmem109, Tmem126a, Tmem165, Tmx1, Tomm20, Tpm4, Trdn, Trim63, Tsc22d1, Tspan13, Tuba1a, Tuba1b, Tuba4a, Txnip,
Ubald2, Ubc, Ube2g1, Ugp2, Vapa, Vbp1, Vcl, Vdac3, Vldlr, Vti1b, Ywhae, Zcrb1, Zfp36l1
